Organism: Homo sapiens
Source: Harmonizome dataset NIBR DRUG-seq U2OS MoA Box Gene Expression Profiles
Set type: drug perturbation
Association: gene-drug perturbation associations by differential expression of gene following drug perturbation
Measurement: gene expression by RNA-seq

Increased expression (4):
MTHFD1, CDKN3, GLS2, DDX5

Decreased expression (8):
- ADIPOR1 (adiponectin receptor 1)
- PHKB (phosphorylase kinase regulatory subunit beta)
- MVK (mevalonate kinase)
- ALOX5 (arachidonate 5-lipoxygenase)
- TWNK (twinkle mtDNA helicase)
- CTNNBIP1 (catenin beta interacting protein 1)
- FZR1 (fizzy and cell division cycle 20 related 1)
- NACC1 (nucleus accumbens associated 1)

Set: CA-66-GI09_0.01uM
Dose=0.01uM, 3-(3,4-Dimethoxyphenyl)-1-prop-2-enyl-7-(trifluoromethyl)indazole, Aryl hydrocarbon receptor modulator targeting AHR (Novartis, 123221518)
Link: https://pubchem.ncbi.nlm.nih.gov/compound/123221518
